Organism: Homo sapiens
Source: CM4AI KOLF21J CRISPRi Gene Perturbation Atlas, Harmonizome

Up-regulated genes (195):
ACACA, ACTC1, ADGRD2, AGA, AKAIN1, AKR1B10, AKR1C2, ALB, ALYREF, AMER3, ANKMY2, ANKRD2, ANXA2R, ARG1, ARHGDIB, ARHGEF4, ARMCX5, ASCL1, AWAT2, BACC1, CABCOCO1, CCDC38, CCDC83, CCL24, CD34,
CDH10, CHRM4, CHRNB2, CLDN22, CLEC12A, CLEC18A, CNR2, COL11A1, COMMD10, COMP, COXFA4L3, CSTL1, CTU1, DBP, DDX53, DIPK1C, DLL4, DNASE1L2, DPPA3, DUSP14, DYNLT1, EHF, EIF3G, ELANE, ERAP2,
EYA2, FAM167A, FAM3B, FCGR3B, FGL2, GALNTL5, GNB3, GPR61, GSTM5, GSTT2, GSTT4, GYS2, GZMA, H3-5, HBD, HGFAC, HPGDS, HSD17B13, IER5L, IFITM10, IL16, ITGA8, ITGAD, KLHL6, KTI12,
L3MBTL4, LMOD3, LOC102723971, LOC114841035, LRRC3C, LRRC43, LRRC72, LRRC73, LST1, LURAP1L, LYVE1, MAGEB17, MAJIN, MC5R, MGAT4C, MRC1, MRPL11, MS4A12, MS4A7, MTERF2, MYADML2, MYF5, MYL11, MYO1G, MYOM3,
NR0B1, NXPE4, OIT3, OR13A1, OR4M2, OR52E5, OR6B1, OS9, OVCH1, P4HA2, PADI6, PCDHGA8, PDZD9, PDZRN4, PIGZ, PLAAT4, PLD6, PLG, PLSCR4, PNLIPRP3, POPDC2, POU4F1, PPP1R3G, PRPH, PRR14L,
PSG9, PYHIN1, RAB32, RASA2, REN, RGS13, RHBDD1, RND1, RNF113B, RS1, RSAD1, RSL24D1, RSPH10B, RSPH4A, SAA1, SCRT2, SELE, SEZ6L, SFTA2, SGPP2, SIMC1, SLC12A3, SLC22A10, SLC26A1, SLC28A1,
SLC2A5, SLC6A20, SLC6A3, SLCO1B1, SMIM17, SMIM35, SMS, SOAT2, SON, SP100, SPATA3, SPDEF, SPI1, SPMAP1, ST8SIA4, STAP1, STX11, SYNGR4, TAF12, TAF7L, TAS2R60, TBX22, TDRD9, TLR4, TM6SF1,
TMEM132D, TMEM259, TMPRSS7, TRIM50, TRPM8, TSNAXIP1, TSPAN32, TTBK1, TYR, UBE2U, UBR3, USP50, UTS2R, VSIR, VWA3B, WDFY4, WDR97, ZFP69B, ZNF322, ZNF726

Silenced gene: TSR3
